LJP006 LNCAP 3H-Y-39983-1.11
Homo sapiens, Enrichr library LINCS L1000 Chem Pert

Set type: genes differentially expressed after treatment with a drug or compound
Resource: https://clue.io/

Up-regulated or higher (28):
ABCG2, ADAMTS1, ASCL1, BMP2, CA9, CASP10, CDH2, CXCR4, CYP1A1, CYP1B1, DAPK1, EEF1A2, ID4, IGL, IL32, ITGBL1, LGR5, MELK, NEB, POLG2, RNF128, SNAP25, SORBS2, STMN2, TBC1D4,
TFF1, TFF3, TLR4

Down-regulated or lower (45):
DCN, CLEC11A, SCNN1A, TUBA1A, CAST, PEG10, RGCC, PSIP1, SPARCL1, AHNAK2, BCHE, GLIPR1, LCN2, HLA-DQA1, HPGD, CYP4B1, PSMA7, PROM1, CADM1, CTSH, COL6A2, ADGRG2, DLC1, ITGB1BP1, CEACAM6,
FGG, MMP9, GNAS, COL6A1, FAM162A, SPP1, SOBP, LXN, TMX4, PRAME, S100A2, G0S2, KRT5, PLEKHA5, PTPRC, PTMA, FGB, GPM6B, INHBB, HLA-DQB1
